Gene set: FGFR2
Species: Homo sapiens
Database: Harmonizome dataset CM4AI KOLF21J CRISPRi Gene Perturbation Atlas
Description: fibroblast growth factor receptor 2. The protein encoded by this gene is a member of the fibroblast growth factor receptor family, where amino acid sequence is highly conserved between members and throughout evolution. FGFR family members differ from one another in their ligand affinities and tissue distribution. A full-length representative protein consists of an extracellular region, composed of three immunoglobulin-like domains, a single hydrophobic membrane-spanning segment and a cytoplasmic tyrosine kinase domain. The extracellular portion of the protein interacts with fibroblast growth factors, setting in motion a cascade of downstream signals, ultimately influencing mitogenesis and differentiation. This particular family member is a high-affinity receptor for acidic, basic and/or keratinocyte growth factor, depending on the isoform. Mutations in this gene are associated with Crouzon syndrome, Pfeiffer syndrome, Craniosynostosis, Apert syndrome, Jackson-Weiss syndrome, Beare-Stevenson cutis gyrata syndrome, Saethre-Chotzen syndrome, and syndromic craniosynostosis. Multiple alternatively spliced transcript variants encoding different isoforms have been noted for this gene. [provided by RefSeq, Jan 2009] (NCBI Entrez Gene Database, 2263)
Set type: gene perturbation
Association: gene-gene perturbation associations by differential expression of gene A following perturbation of gene B
Measurement: gene expression by RNA-seq

Increased expression (202):
MAGEB1, ABCC9, CD274, TNFRSF13B, ZNF503, SLC26A4, XAF1, BSND, PRICKLE4, RNF17, LHCGR, SLC22A10, MAGEB3, CLDN5, VIT, KLHL33, FOXD1, CD300LG, RS1, FPR2, SCGB3A1, FOXA1, TNNI2, ARSF, GFI1,
OTUD6A, FAM221B, CYP4F12, MS4A15, LRRC10B, GPHB5, ASPA, SMPX, NEU4, GPR151, SSTR1, UNC13C, UPB1, GRXCR2, GSTM5, CDKN2B, PLCH2, PSCA, SAXO3, PHF24, TMOD4, HAO2, ARX, AVPR1A, TYROBP,
RAX2, PNLIPRP2, DEPP1, JAML, CFAP100, EPCIP, EXOC1L, ADAMTSL4-AS2, H3C13, OR52P1, SMIM31, CLEC20A, ELOA2, SRGN, OR6F1, SLC2A2, SLAMF6, C1orf162, DNASE2B, TMEM235, SLC22A25, OLAH, PIK3CG, TRIM67, CFTR,
EXOC3L4, S100G, HSPA6, F5, SDR16C5, IL16, PNPLA1, MPPED1, PGA4, C7orf57, TRIM63, APOC4, MAPK11, TBC1D26, ANKRD33, NUTM2B, NUTM2A, ANTXRL, ZC3H12D, FGF18, GABRD, RBM20, LRRC31, GPR68, CA5A,
RGS8, PFN4, GNG8, LRRC15, SPATA3, WFDC9, PRM1, DXO, EPO, NLRP14, CTAGE15, P2RX1, OXGR1, CCL24, GFI1B, NPPA, TSLP, HS3ST6, KRT13, KCNA5, GRIA2, ERAP2, LAMB4, DDX53, CCNA1,
LOC102724877, IL18R1, SLC6A20, LMX1A, CLEC18B, AIRE, LGALS2, PRDM12, HBM, LGR5, TRIM42, MEIKIN, GRP, TPRX1, HLA-DMB, ASCL5, CLNK, CD34, AREG, IL27, PADI6, HPGDS, ARL13A, DHRS9, CACNA1I,
GABRR2, COX7A1, PIGBOS1, ZNF180, ADAMTS4, TTC33, NIFK, IWS1, DMAP1, ADAMTS7, NOL10, DCAF17, AMOT, DHFR, FGFRL1, DDHD2, RPL26L1, TRAM2, LAS1L, PRRT1, BLVRA, EMC4, GLO1, CLPSL1, ASGR1,
CXCR6, CEBPA, PPIF, ZBTB1, COX8C, SERPINB8, PALB2, TRPM2, SYT10, DCST1, WDR13, CYTIP, HTATSF1, UCK2, WFIKKN1, TTLL5, FGFR1OP2, NCK2, NME8, CDK1, FAM114A2, RFXANK, HEBP2, NOB1, CCDC88A,
LRRTM3, SCAF1

Decreased expression (99):
GALNTL5, EDN3, CH25H, LGR6, ARMC12, PCDHA5, ATP2B3, GNAI3, ITIH4, STMND1, IBTK, PTPRK, TECTA, CEP170, CD8A, AGBL1, SERPINA10, NDRG1, USP50, GDI2, CX3CL1, ADAP1, DLX3, EFNB1, HES3,
SLC25A45, CDC20B, MAMLD1, TMEM100, PROZ, GIMAP4, UCP3, SLC22A24, SETD1A, RRM1, MTSS1, IL23A, TTLL9, C1orf122, SLC22A5, SCN5A, SYPL1, PIN1, NGF, PRKCA, HERC2, H3C1, TLR7, WIF1, GABPA,
MGAT4B, USP13, SLC4A5, DTD2, ZNF664-RFLNA, FASTKD3, SLC37A1, USP30, MOGAT1, EFCAB7, DDX23, TTN, CRTC1, SEC22C, HNRNPL, HS6ST3, JUN, POLE4, SEC24B, MYT1L, CA4, PF4, ANGPT1, ARHGAP30, GNPDA1,
CISD1, LAT, CNTN3, RAB39A, METAP1D, TNFAIP6, RGPD6, MAMSTR, MCOLN3, SETD7, CMTR1, IL6ST, RPAP3, GRM4, LSR, EDNRA, BNIPL, C1orf159, ST6GALNAC6, MRRF, LLGL2, SERINC3, SPESP1, NRP1
